Organism: Homo sapiens
Source: Enrichr library Proteomics Drug Atlas 2023
Set type: proteins whose abundance changes after treatment with a compound
Resource: https://www.nature.com/articles/s41587-022-01539-0

Up-regulated or higher (145):
- ADAM19 (ADAM metallopeptidase domain 19)
- ADIRF (adipogenesis regulatory factor)
- AKNA (AT-hook transcription factor)
- ANXA6 (annexin A6)
- ARL4C (ARF like GTPase 4C)
- ASAH1 (N-acylsphingosine amidohydrolase 1)
- ATP6V1E2 (ATPase H+ transporting V1 subunit E2)
- ATP7B (ATPase copper transporting beta)
- B3GALNT2 (beta-1,3-N-acetylgalactosaminyltransferase 2)
- BAG4 (BAG cochaperone 4)
- BCL9 (BCL9 transcription coactivator)
- BID (BH3 interacting domain death agonist)
- BLOC1S4 (biogenesis of lysosomal organelles complex 1 subunit 4)
- BORCS5 (BLOC-1 related complex subunit 5)
- BRK1 (BRICK1 subunit of SCAR/WAVE actin nucleating complex)
- CCDC150 (coiled-coil domain containing 150)
- CCDC158 (coiled-coil domain containing 158)
- CCNDBP1 (cyclin D1 binding protein 1)
- CCNT2 (cyclin T2)
- CD99 (CD99 molecule (Xg blood group))
- CDC42EP3 (CDC42 effector protein 3)
- CEMIP (cell migration inducing hyaluronidase 1)
- CIAO2B (cytosolic iron-sulfur assembly component 2B)
- CNEP1R1 (CTD nuclear envelope phosphatase 1 regulatory subunit 1)
- CNST (consortin, connexin sorting protein)
- COX5B (cytochrome c oxidase subunit 5B)
- CPEB2 (cytoplasmic polyadenylation element binding protein 2)
- CSTF2 (cleavage stimulation factor subunit 2)
- CUBN (cubilin)
- CWC15 (CWC15 spliceosome associated protein)
- CYP24A1 (cytochrome P450 family 24 subfamily A member 1)
- DBI (diazepam binding inhibitor, acyl-CoA binding protein)
- DDTL (D-dopachrome tautomerase like)
- DEPDC7 (DEP domain containing 7)
- DNM1L (dynamin 1L)
- DPP4 (dipeptidyl peptidase 4)
- EMC7 (ER membrane protein complex subunit 7)
- ERH (ERH mRNA splicing and mitosis factor)
- FAM107B (family with sequence similarity 107 member B)
- FAM135A (family with sequence similarity 135 member A)
- FIS1 (fission, mitochondrial 1)
- FRMD6 (FERM domain containing 6)
- GGT7 (gamma-glutamyltransferase 7)
- GLRX (glutaredoxin)
- GRHL1 (grainyhead like transcription factor 1)
- GTSF1 (gametocyte specific factor 1)
- GUK1 (guanylate kinase 1)
- H1-2 (H1.2 linker histone, cluster member)
- H1-4 (H1.4 linker histone, cluster member)
- HBA1 (hemoglobin subunit alpha 1)
- HEMK2 (HemK methyltransferase 2, ETF1 glutamine and histone H4 lysine)
- HINT1 (histidine triad nucleotide binding protein 1)
- HINT2 (histidine triad nucleotide binding protein 2)
- HLA-E (major histocompatibility complex, class I, E)
- HNRNPU (heterogeneous nuclear ribonucleoprotein U)
- HPCAL4 (hippocalcin like 4)
- HRAS (HRas proto-oncogene, GTPase)
- HYPK (huntingtin interacting protein K)
- IER2 (immediate early response 2)
- IFI35 (interferon induced protein 35)
- INPP5J (inositol polyphosphate-5-phosphatase J)
- INVS (inversin)
- JPT1 (Jupiter microtubule associated homolog 1)
- KCTD6 (potassium channel tetramerization domain containing 6)
- KIAA1143 (KIAA1143)
- KIF1B (kinesin family member 1B)
- MBP (myelin basic protein)
- METAP1D (methionyl aminopeptidase type 1D, mitochondrial)
- MIF (macrophage migration inhibitory factor)
- MRPL20 (mitochondrial ribosomal protein L20)
- MRPL23 (mitochondrial ribosomal protein L23)
- MRPL35 (mitochondrial ribosomal protein L35)
- MRPL42 (mitochondrial ribosomal protein L42)
- MRPL46 (mitochondrial ribosomal protein L46)
- MRPS14 (mitochondrial ribosomal protein S14)
- MTRF1 (mitochondrial translation release factor 1)
- MYH7B (myosin heavy chain 7B)
- NDUFB7 (NADH:ubiquinone oxidoreductase subunit B7)
- NDUFV2 (NADH:ubiquinone oxidoreductase core subunit V2)
- NMU (neuromedin U)
- NR1H2 (nuclear receptor subfamily 1 group H member 2)
- NRBF2 (nuclear receptor binding factor 2)
- OTC (ornithine transcarbamylase)
- OTX1 (orthodenticle homeobox 1)
- PFDN1 (prefoldin subunit 1)
- PFDN5 (prefoldin subunit 5)
- PGLS (6-phosphogluconolactonase)
- PIH1D1 (PIH1 domain containing 1)
- PMF1 (polyamine modulated factor 1)
- POLE4 (DNA polymerase epsilon 4, accessory subunit)
- POLR2M (RNA polymerase II subunit M)
- PPP1R3D (protein phosphatase 1 regulatory subunit 3D)
- PPTC7 (protein phosphatase targeting COQ7)
- PRKD1 (protein kinase D1)
- PRUNE2 (prune homolog 2 with BCH domain)
- PTGES (prostaglandin E synthase)
- PTPRB (protein tyrosine phosphatase receptor type B)
- RAB27B (RAB27B, member RAS oncogene family)
- RAB30 (RAB30, member RAS oncogene family)
- RASSF2 (Ras association domain family member 2)
- RBM41 (RNA binding motif protein 41)
- RNASET2 (ribonuclease T2)
- RNF19A (ring finger protein 19A, RBR E3 ubiquitin protein ligase)
- RPL35A (ribosomal protein L35a)
- S100A6 (S100 calcium binding protein A6)
- SAYSD1 (SAYSVFN motif domain containing 1)
- SELENOK (selenoprotein K)
- SFI1 (SFI1 centrin binding protein)
- SH3BP2 (SH3 domain binding protein 2)
- SLC66A2 (solute carrier family 66 member 2)
- SLC9B2 (solute carrier family 9 member B2)
- SMOX (spermine oxidase)
- SON (SON DNA and RNA binding protein)
- STMN2 (stathmin 2)
- STYX (serine/threonine/tyrosine interacting protein)
- SZT2 (SZT2 subunit of KICSTOR complex)
- TAMM41 (TAM41 mitochondrial translocator assembly and maintenance homolog)
- TEP1 (telomerase associated protein 1)
- TIMCC (TIM double twin CX3C motif chaperone)
- TIMM9 (translocase of inner mitochondrial membrane 9)
- TMEM179B (transmembrane protein 179B)
- TMSB10 (thymosin beta 10)
- TOMM5 (translocase of outer mitochondrial membrane 5)
- TRERF1 (transcriptional regulating factor 1)
- TULP4 (TUB like protein 4)
- UBA6 (ubiquitin like modifier activating enzyme 6)
- UBAP1 (ubiquitin associated protein 1)
- UBE2NL (ubiquitin conjugating enzyme E2 N like (gene/pseudogene))
- UNC80 (unc-80 subunit of NALCN channel complex)
- VSNL1 (visinin like 1)
- XIRP2 (xin actin binding repeat containing 2)
- XTBD1 (XRN2 binding domain containing 1)
- YAF2 (YY1 associated factor 2)
- ZC3H8 (zinc finger CCCH-type containing 8)
- ZC3HAV1 (zinc finger CCCH-type containing, antiviral 1)
- ZIC5 (Zic family zinc finger 5)
- ZNF12 (zinc finger protein 12)
- ZNF22 (zinc finger protein 22)
- ZNF385B (zinc finger protein 385B)
- ZNF414 (zinc finger protein 414)
- ZNF496 (zinc finger protein 496)
- ZNF600 (zinc finger protein 600)
- ZNF888 (zinc finger protein 888)
- ZNHIT1 (zinc finger HIT-type containing 1)
- ZSCAN5A (zinc finger and SCAN domain containing 5A)

Down-regulated or lower (144):
- ABCB1 (ATP binding cassette subfamily B member 1)
- ACTB (actin beta)
- AHCY (adenosylhomocysteinase)
- AKR1C3 (aldo-keto reductase family 1 member C3)
- ALDH1A1 (aldehyde dehydrogenase 1 family member A1)
- ALKBH7 (alkB homolog 7, RNA demethylase)
- AMACR (alpha-methylacyl-CoA racemase)
- ARSG (arylsulfatase G)
- ASB1 (ankyrin repeat and SOCS box containing 1)
- ATF1 (activating transcription factor 1)
- ATMIN (ATM interactor)
- ATP13A2 (ATPase cation transporting 13A2)
- B2M (beta-2-microglobulin)
- BLOC1S2 (biogenesis of lysosomal organelles complex 1 subunit 2)
- BRD10 (bromodomain containing 10)
- BSG (basigin (Ok blood group))
- CASZ1 (castor zinc finger 1)
- CCDC66 (coiled-coil domain containing 66)
- CCDC9 (coiled-coil domain containing 9)
- CD63 (CD63 molecule)
- CDKN3 (cyclin dependent kinase inhibitor 3)
- CEBPZOS (CEBPZ opposite strand)
- CEP57 (centrosomal protein 57)
- CERS2 (ceramide synthase 2)
- CKS1B (CDC28 protein kinase regulatory subunit 1B)
- CNBP (CCHC-type zinc finger nucleic acid binding protein)
- CR2 (complement C3d receptor 2)
- DEDD (death effector domain containing)
- DES (desmin)
- DIP2C (DIP2 acetate--CoA ligase C (putative))
- DIPK1A (divergent protein kinase domain 1A)
- DIPK1B (divergent protein kinase domain 1B)
- DNAH14 (dynein axonemal heavy chain 14)
- DNAJC25 (DnaJ heat shock protein family (Hsp40) member C25)
- EED (embryonic ectoderm development)
- EEF1A1 (eukaryotic translation elongation factor 1 alpha 1)
- ENTPD7 (ectonucleoside triphosphate diphosphohydrolase 7)
- EPDR1 (ependymin related 1)
- ETV5 (ETS variant transcription factor 5)
- FBRS (fibrosin)
- FHIT (fragile histidine triad diadenosine triphosphatase)
- FKBP1A (FKBP prolyl isomerase 1A)
- FLNA (filamin A)
- FUNDC1 (FUN14 domain containing 1)
- FUT8 (fucosyltransferase 8)
- GAS6 (growth arrest specific 6)
- GEM (GTP binding protein overexpressed in skeletal muscle)
- GJB3 (gap junction protein beta 3)
- GK5 (glycerol kinase 5)
- GPRC5A (G protein-coupled receptor class C group 5 member A)
- HECA (HECA ribonucleoprotein granule regulator)
- HINFP (histone H4 transcription factor)
- HMGB2 (high mobility group box 2)
- HNRNPK (heterogeneous nuclear ribonucleoprotein K)
- IFT43 (intraflagellar transport 43)
- ITGB1BP1 (integrin subunit beta 1 binding protein 1)
- KMT2B (lysine methyltransferase 2B)
- KMT5C (lysine methyltransferase 5C)
- LAMA1 (laminin subunit alpha 1)
- LAMC2 (laminin subunit gamma 2)
- LARP6 (La ribonucleoprotein 6, translational regulator)
- LCORL (ligand dependent nuclear receptor corepressor like)
- LETMD1 (LETM1 domain containing 1)
- LIN37 (lin-37 DREAM MuvB core complex component)
- LRRC45 (leucine rich repeat containing 45)
- LSM1 (LSM1 homolog, mRNA degradation associated)
- MAML1 (mastermind like transcriptional coactivator 1)
- MARVELD3 (MARVEL domain containing 3)
- MED25 (mediator complex subunit 25)
- METTL22 (methyltransferase 22, Kin17 lysine)
- METTL4 (methyltransferase 4, N6-adenosine)
- MIPOL1 (mirror-image polydactyly 1)
- MPDU1 (mannose-P-dolichol utilization defect 1)
- MTRES1 (mitochondrial transcription rescue factor 1)
- MYL9 (myosin light chain 9)
- NCOA1 (nuclear receptor coactivator 1)
- NDFIP1 (Nedd4 family interacting protein 1)
- NDUFAB1 (NADH:ubiquinone oxidoreductase subunit AB1)
- NOL12 (nucleolar protein 12)
- NR1D2 (nuclear receptor subfamily 1 group D member 2)
- NRXN3 (neurexin 3)
- PABPN1 (poly(A) binding protein nuclear 1)
- PCNX1 (pecanex 1)
- PEX5 (peroxisomal biogenesis factor 5)
- PFKFB1 (6-phosphofructo-2-kinase/fructose-2,6-biphosphatase 1)
- PHLPP2 (PH domain and leucine rich repeat protein phosphatase 2)
- PIK3C2B (phosphatidylinositol-4-phosphate 3-kinase catalytic subunit type 2 beta)
- PIMREG (PICALM interacting mitotic regulator)
- PIP (prolactin induced protein)
- PIP5K1C (phosphatidylinositol-4-phosphate 5-kinase type 1 gamma)
- PKD2 (polycystin 2, transient receptor potential cation channel)
- PLSCR1 (phospholipid scramblase 1)
- POFUT3 (protein O-fucosyltransferase 3)
- PREX1 (phosphatidylinositol-3,4,5-trisphosphate dependent Rac exchange factor 1)
- PRRX2 (paired related homeobox 2)
- RAB36 (RAB36, member RAS oncogene family)
- RIOX1 (ribosomal oxygenase 1)
- RNF146 (ring finger protein 146)
- RNF6 (ring finger protein 6)
- RPL37A (ribosomal protein L37a)
- RTN4 (reticulon 4)
- SAXO6 (stabilizer of axonemal microtubules 6)
- SBNO2 (strawberry notch homolog 2)
- SCNM1 (sodium channel modifier 1)
- SDF2 (stromal cell derived factor 2)
- SEMA6B (semaphorin 6B)
- SEPTIN4 (septin 4)
- SERPINB8 (serpin family B member 8)
- SNRPD1 (small nuclear ribonucleoprotein D1 polypeptide)
- SORBS1 (sorbin and SH3 domain containing 1)
- SPATA2 (spermatogenesis associated 2)
- SPPL2B (signal peptide peptidase like 2B)
- SPPL3 (signal peptide peptidase like 3)
- SYDE1 (synapse defective Rho GTPase activating protein 1)
- SYTL1 (synaptotagmin like 1)
- TANC2 (tetratricopeptide repeat, ankyrin repeat and coiled-coil containing 2)
- TCP11L1 (t-complex 11 like 1)
- TENM2 (teneurin transmembrane protein 2)
- TIGD1 (tigger transposable element derived 1)
- TMEM14C (transmembrane protein 14C)
- TMEM205 (transmembrane protein 205)
- TNFSF9 (TNF superfamily member 9)
- TRIM29 (tripartite motif containing 29)
- TSPAN3 (tetraspanin 3)
- TTLL4 (tubulin tyrosine ligase like 4)
- USP12 (ubiquitin specific peptidase 12)
- USP31 (ubiquitin specific peptidase 31)
- UVSSA (UV stimulated scaffold protein A)
- VIM (vimentin)
- VMP1 (vacuole membrane protein 1)
- WDR90 (WD repeat domain 90)
- WWC2 (WW and C2 domain containing 2)
- YPEL5 (yippee like 5)
- ZBTB39 (zinc finger and BTB domain containing 39)
- ZBTB45 (zinc finger and BTB domain containing 45)
- ZDHHC2 (zDHHC palmitoyltransferase 2)
- ZNF114 (zinc finger protein 114)
- ZNF205 (zinc finger protein 205)
- ZNF296 (zinc finger protein 296)
- ZNF337 (zinc finger protein 337)
- ZNF518A (zinc finger protein 518A)
- ZNF652 (zinc finger protein 652)
- ZNF749 (zinc finger protein 749)
- ZNF76 (zinc finger protein 76)

Gene set: GSK429286A
